Organism: Homo sapiens
Source: CM4AI KOLF21J CRISPRi Gene Perturbation Atlas, Harmonizome

Up-regulated genes (223):
HAMP, IFITM10, PIP4K2A, S100A10, FOXP2, TLX2, CCL5, CACNG2, CLCNKB, CPA2, DARS2, TOP1MT, CH25H, CX3CL1, SIM2, CEACAM7, TNFSF4, PMP2, SPINT4, FBXO15, SLC22A13, ANKRD53, GH1, DNTT, MRPL40,
UBXN10, UROC1, POU3F2, FCMR, CAGE1, PDHX, SYNRG, EVPLL, SCGN, PLB1, CD48, MESP1, WDR87, WFDC6, TPSD1, AQP4, GOLGA6L22, GPRASP3, DUOXA1, EPC1, TMEM38A, SRGN, B3GNT4, CYP26C1, PTPN20,
SMIM17, ANO3, FOXL1, SIGLEC11, ADAD2, SFTPB, SLC22A16, THEM5, ITGBL1, EMC3, OR9Q1, IL1B, SLITRK3, THEMIS, SLC28A2, LTBP2, EFCC1, SH3KBP1, LZTR1, FRMD4B, ZPLD1, F2, NPPB, GGN, CHTF8,
FAM162B, OCM, SLC2A5, TXNDC8, TMEM61, LYG2, OR13A1, PHKA2, OR4D9, MUC6, WNT16, CFL1, PNLDC1, TIMP2, USP46, SCNN1B, CD226, TBC1D26, LDLRAD1, S100A14, KLK14, PDK4, LONRF2, SELENOS, TM4SF1,
LY6G6C, SERPINB3, FRK, RASA1, GPR85, PRELP, TRIM68, ALDH18A1, HLA-DQB1, TEX38, ZBTB17, KLHL41, PKIB, PILRB, SLC16A6, KCNV1, HPF1, CCN2, TMEM40, STX11, GSTO1, OTP, DBH, SMIM22, SLC25A41,
WDR93, RPLP1, ACOX2, SYT5, C10orf105, CHD6, PRAP1, CSF1R, CSTL1, CBLN3, STEAP4, CMTM7, CATSPER3, EPCIP, TRIM42, MDK, NDUFA11, NRK, FGD2, NT5DC4, TMEM119, PRSS36, CKMT2, P2RX1, RSPH6A,
TGM1, PXN, TMEM87A, OR8D4, FAM168B, NPIPA8, RPL38, MEOX1, SLC12A5, MMP20, RASA4B, ITGA10, MYH7B, C20orf144, CCL3L3, CSNK2A3, STOML3, TSLIG3C, SPINK4, PCDHB11, PRRX1, UBR1, TDRD10, CYP4A22, ALAS2,
LDAF1, CPLX3, PPARGC1B, MCCD1, NPIPB8, YIPF7, ARL5C, KRT17, SMIM5, KCNK13, XCL1, ZYX, RIMOC1, SFTA2, CENPV, SPATC1, PSD2, MAP2K5, MZB1, PRDM13, PPARG, PGA4, SUN3, TENT5C, RNASE1,
S100P, CASP6, POTEI, TAF7L, CLDN2, SPAM1, IL2RB, ABCG8, IFIT2, TAP1, VWA3A, CRYBB3, MBD1, HCST, S100A1, NYX, TGM2, CST4, GCNT3, IGIP, FAM209A, RLN1, ADAM8

Silenced gene: STRIP2
